Clopidogrel_NCI-H2030
Homo sapiens, Harmonizome dataset Tahoe Therapeutics Tahoe 100M Perturbation Atlas

Clopidogrel perturbation in NCI-H2030 cell line (Tahoe Therapeutics)

Set type: drug perturbation
Association: gene-drug perturbation associations by differential expression of gene following drug perturbation
Measurement: gene expression by RNA-seq

Increased expression (100):
- HSP90AA1 (heat shock protein 90 alpha family class A member 1)
- PABPC1 (poly(A) binding protein cytoplasmic 1)
- HSP90AB1 (heat shock protein 90 alpha family class B member 1)
- PPP3CA (protein phosphatase 3 catalytic subunit alpha)
- TXNRD1 (thioredoxin reductase 1)
- TPM3 (tropomyosin 3)
- TOP2A (DNA topoisomerase II alpha)
- HSP90B1 (heat shock protein 90 beta family member 1)
- ITGB1 (integrin subunit beta 1)
- RTN4 (reticulon 4)
- RBM25 (RNA binding motif protein 25)
- PARD3 (par-3 family cell polarity regulator)
- CCNL1 (cyclin L1)
- WDR43 (WD repeat domain 43)
- PCBP2 (poly(rC) binding protein 2)
- ERBIN (erbb2 interacting protein)
- ZFAND3 (zinc finger AN1-type containing 3)
- KTN1 (kinectin 1)
- PDIA6 (protein disulfide isomerase family A member 6)
- LANCL1 (LanC like glutathione S-transferase 1)
- VIM (vimentin)
- AKAP12 (A-kinase anchoring protein 12)
- NUP58 (nucleoporin 58)
- ADAM17 (ADAM metallopeptidase domain 17)
- COPA (coat protein complex I subunit alpha)
- RBM39 (RNA binding motif protein 39)
- YBX1 (Y-box binding protein 1)
- CRIM1 (cysteine rich transmembrane BMP regulator 1)
- TPD52 (tumor protein D52)
- ZNF292 (zinc finger protein 292)
- ZNF207 (zinc finger protein 207)
- RPS12 (ribosomal protein S12)
- SLC2A3 (solute carrier family 2 member 3)
- RNF145 (ring finger protein 145)
- GPRC5A (G protein-coupled receptor class C group 5 member A)
- RPS4Y1 (ribosomal protein S4 Y-linked 1)
- GLS2 (glutaminase 2)
- VEZT (vezatin, adherens junctions transmembrane protein)
- PM20D1 (peptidase M20 domain containing 1)
- FGB (fibrinogen beta chain)
- WAC (WW domain containing adaptor with coiled-coil)
- SREK1 (splicing regulatory glutamic acid and lysine rich protein 1)
- UBR5 (ubiquitin protein ligase E3 component n-recognin 5)
- NPM1 (nucleophosmin 1)
- USP3 (ubiquitin specific peptidase 3)
- RICTOR (RPTOR independent companion of MTOR complex 2)
- ENAH (ENAH actin regulator)
- PUM1 (pumilio RNA binding family member 1)
- PDIA3 (protein disulfide isomerase family A member 3)
- PPP2R2A (protein phosphatase 2 regulatory subunit Balpha)
- ADAM9 (ADAM metallopeptidase domain 9)
- EIF3H (eukaryotic translation initiation factor 3 subunit H)
- PAWR (pro-apoptotic WT1 regulator)
- EDIL3 (EGF like and discoidin domains 3)
- PFN1 (profilin 1)
- NCEH1 (neutral cholesterol ester hydrolase 1)
- KHDC4 (KH domain containing 4, pre-mRNA splicing factor)
- PDLIM5 (PDZ and LIM domain 5)
- PLS3 (plastin 3)
- PRKDC (protein kinase, DNA-activated, catalytic subunit)
- NQO1 (NAD(P)H quinone dehydrogenase 1)
- PPP2R5E (protein phosphatase 2 regulatory subunit B'epsilon)
- KIF5B (kinesin family member 5B)
- DHX15 (DEAH-box helicase 15)
- SYNCRIP (synaptotagmin binding cytoplasmic RNA interacting protein)
- MYOF (myoferlin)
- STAT3 (signal transducer and activator of transcription 3)
- PLOD2 (procollagen-lysine,2-oxoglutarate 5-dioxygenase 2)
- YBX3 (Y-box binding protein 3)
- PSMD14 (proteasome 26S subunit, non-ATPase 14)
- TMEM87A (transmembrane protein 87A)
- MBNL1 (muscleblind like splicing regulator 1)
- UBA6 (ubiquitin like modifier activating enzyme 6)
- ECT2 (epithelial cell transforming 2)
- BCLAF1 (BCL2 associated transcription factor 1)
- PUM2 (pumilio RNA binding family member 2)
- GNAI1 (G protein subunit alpha i1)
- TPX2 (TPX2 microtubule nucleation factor)
- MLLT10 (MLLT10 histone lysine methyltransferase DOT1L cofactor)
- RBPJ (recombination signal binding protein for immunoglobulin kappa J region)
- BIRC6 (baculoviral IAP repeat containing 6)
- BNIP3L (BCL2 interacting protein 3 like)
- MATR3 (matrin 3)
- MORF4L1 (mortality factor 4 like 1)
- CHN1 (chimerin 1)
- CITED2 (Cbp/p300 interacting transactivator with ED-rich tail 2)
- MACF1 (microtubule actin crosslinking factor 1)
- PNN (pinin, desmosome associated protein)
- CNOT1 (CCR4-NOT transcription complex subunit 1)
- RANBP9 (RAN binding protein 9)
- CSDE1 (cold shock domain containing E1)
- NUP153 (nucleoporin 153)
- ANKRD28 (ankyrin repeat domain 28)
- FMNL2 (formin like 2)
- QKI (QKI, KH domain containing RNA binding)
- NCKAP1 (NCK associated protein 1)
- SFPQ (splicing factor proline and glutamine rich)
- MIS18BP1 (MIS18 binding protein 1)
- HNRNPA1 (heterogeneous nuclear ribonucleoprotein A1)
- CTNNA1 (catenin alpha 1)

Decreased expression (100):
GAPDH, ACTG1, IER3, IGF2, PITPNC1, TPT1, TM4SF1, THSD4, HSPA5, CAVIN1, MT2A, HLA-B, TFPI2, RPL35A, EIF1, IGFBP3, COXFA4L3, PDE4D, RPL34, SHANK2, RPS29, RPL38, S100A10, DOCK5, RPS21,
CXCL8, HLA-E, SAMD4A, AGAP1, INTS6, BASP1, PYGL, ZBTB20, AHNAK, KCNMA1, S100A6, IGFBP4, SVIL, LMNA, KYNU, CDK12, RPS15, RPL11, CUX1, EGFR, GLIS3, ZSWIM6, CD99, CMIP, PPIB,
MYO1E, HLA-A, NNMT, ZC3HAV1, SERPINE2, HMGA2, RPS8, SLC25A37, LOC112694756, SMOC1, ATG7, PCNX4, SLC9A1, DHRSX, UBB, WNT2B, ANGPTL4, TNS3, ASAP1, GOLGB1, AHNAK2, HLA-C, MAML3, PTMA, RPL31,
ITFG1, ARHGAP26, PHLDB2, RPS23, BICD1, TPM1, ARPC2, SIPA1L1, CAMK1D, ROBO2, RPS24, RSL1D1, PPP1R10, MARCKS, ARHGEF28, RPLP1, TANC2, ANKLE2, VPS13B, RPS11, TAS2R14, SCD, ASTN2, CDK13, SH3KBP1
